# Acyclovir-330 mg/kg in Saline-Rat-Bone marrow-0.25d

Organism: Rattus norvegicus
Source: Enrichr library DrugMatrix
Set type: genes differentially expressed in rat or human cells and tissues after a compound
Resource: https://ntp.niehs.nih.gov/drugmatrix/

Up-regulated or higher (327):
Rsad2, Psenen, Capn15, Hnrnpa1, Cmtm7, RGD1561181, Nptxr, Ibsp, Cmpk2, Hnrnpf, Folr1, Hmbs, Supt16h, Mki67, Ucp2, Foxn3, Mgst1, Dohh, Btf3, Ghdc, Farsb, Kgd4, Papolb, Dpm2, Ypel4,
Ldhal1, Raly, Ddx54, Cd63, Mpst, Rsrc1, Rbm3, Faap24, Rnf187, Zfp36l2, C5ar1, H2az2, Ebf1, Asxl1, Dnajc9, Rps7-ps20, Atp5mf, Timm23, Mfn2, Cox5a, Med1, Pgam1, Arpc1b, Hadhb, Hmga2,
Bsdc1, Atp5mc1, Cd53, Ppp1r9b, Rpia, Spon2, Gclm, Echdc2, Ldha, Lcp1, Cib1, Kdelr1, Galnt2, Acd, Rad23b, C1qc, Mrps5, Anxa1, Oas1k, Myo9b, Mmp2, Tubb5, Fmnl1, Akt2, Rnf10,
Rhog, Rps17, Trir, Hmgb1, Rps10, Ccl6, Snx3, Hmgb2, Cert1, LOC498277, LOC120102456, Rpl35a, Lmo4, Stmn1, Ube2b, Cited4, Scn4a, Cdip1, Ptgds, Ssb, Atp5f1c, Eif2ak1, RGD1564906, Rpl10, Cuta,
Psme2, Cfl1, Psma1, Rere, Runx1, Ifit1, Mrpl53, Pnp, Cdc25b, Prelid1, Acyp1, Smim14, Gsta2, Nid2, Dstn, Mgat3, Selenow, Rps5, Ncapd2, Limd2, Ndel1, Wdr45, Tsc22d1, Btg2, Pglyrp1,
Prr13, Srsf11, Arhgdib, Cnot8, Rraga, Lypla2, Asic3, Prdx2, Fmnl3, Rnasek, Hemgn, Lgals1, Sp110, Pklr, Txnip, Cd36, RT1-Da, Nudc, Bst1, Mrps35, Gdi2, Rab24, Ppp2r1b, Creg1, Rnf166,
Pfdn5, Sdf2l1, Lrg1, Marcksl1, Gpsm3, Urah, Cd37, Wbp2, Tk1, Apoa1, Snrpel1, Txn1, Lamtor2, Rab11b, Commd8, Cnp, Cks2, Hspe1, C1qbp, Exosc4, H2ax, Hnrnpk, Tacc3, Emb, Ctsz,
Gabarap, Nme2, Ybx3, Cd74, Lyz2, Tspan3, Tomm22, Rrm1, Nipsnap3a, Npm1, Srgn, Sub1, Itgb2, Ubr7, Lsp1, Pld2, Rab5if, Park7, Gclc, Ndufv2, Arf4, Popdc2, Rpsa, Ca2, Ptpa,
Cs, Snw1, Pgk1, Tagln2, Eef2, Calm2, C1qb, Fen1, Dnaja2, Ndufa5, Smox, Lrpap1, Dapk1, Sh3bgrl3, Jkamp, Ndufs7, Zfp638, S100a9, Rps11, Mrfap1, Cxxc5, Fam117a, Ccnl1, Vim, Rhoa,
Lsm12, Hrg, Cstb, Dusp7, C1qa, Vdac3, RBMXRT, Sltm, Tpt1, Gtf2h5, Dhrs11, Ptcd3, Cd320, Hmces, Pcna, Ndufb11, Exoc3l4, Snrpb, Atp5pb, Pkib, Alpk3, Prg2, Carhsp1, Polr2g, Sdf4,
Tmcc2, Ncaph2, Clk3, Cd48, Mdh2, Grk2, Arl8b, Rab8b, Clta, Papss1, Ethe1, Lamp1, Ppm1a, Cdc42, Stmp1, Gypc, Katnbl1, Tsc22d4, Lyl1, Blzf1, Tollip, Tacr1, Tmed9, Macroh2a1, Mybl2,
Klhl22, Ctsd, Pola2, Sod1, Atp1b3, Baat, Lrba, Gng2, Iqgap3, Rnf130, Emc3, Taldo1, Pgap6, Arhgap27, Usp2, Ube2r2, Atp5f1d, Lgals3, Rack1, Dnajc8, Adora3, Pkd2, Kcna2, Or7a38e, Ssna1,
Rps15, Copz1, Hp, Glod5, Memo1, Polr2f, Zfp469, Cdr2, Alox15, Kmt5a, Mrpl43, Cops9, Gmfg, Mmp14, Tmed2, Vps51, Akr1a1, Tnf, Rpl29, Mmp9, Lage3, Csrp1, Atp5po, Sec11a, Serpini2,
Ssr2, Rps19

Down-regulated or lower (273):
Sert1 Bach1 Fhl1 Glul Spc24 Nsmaf Unc119 Fcnb Isca1 Inhbe Trak2 Anp32e Ankrd13c Pnpla2 Arl4a Baz1a Vdac2 Mavs Sumo3 Cotl1 Hmgn3 LOC682398 Rasa3 Ncln Pgghg
Fam76a Anapc2 Psmd13 Ptprj Tln1 Tusc3 Eif5 Sh2b1 Pnrc2 Furin Prph Selp Setd1a Gss Ddx27 Nedd4 C20h6orf136 Alad Nlgn2 Cbln2 Tpm4 Khk Kifc1 Tmed7 Dnajc15
Tbc1d23 Zdhhc16 Foxa3 Odc1 Ppp3ca Ndufb8 Septin5 Smad5 Ddx6 Fam120a Ppil3 Sms Hspa8 Pik3cd RGD1563521 Clu Nedd8 Ywhag Prc1 Isyna1 Sparc Cyb561a3 Nin Rpl10a Ctbp1
Pitpnb Lcn2 Cyp1b1 Fbxl5 Psme4 Rbm8a Trim28 Cnn2 Acta2 Cavin2 Rabl6 Vac14 Samm50 Zc4h2 Tgfbr1 Gpx3 Dnmt1 Acp5 Kel Gadd45a Xpo1 Adam15 H1f0 Atp5f1a Tubb4b
Ypel3 Psmb7 Mknk1 Csde1 Atad2 Emc6 Tpsb2 Gp5 Tmem50a Gtf3c1 Il16 Rps3a Lbr Arap1 Gars1 Pcolce Atp6v1c1 Gpcpd1 Copb2 Cxcl12 Mrps14 Mpp1 Fgl2 Ccr5 Adra2b
Eif4g2 Map2k5 Med20 Amigo3 Psmb3 Rpl12 Tbpl1 Syk Plbd1 Abcb10 Tes Dennd4b Pabir1 Sf3b2 Ifrd2 Ints14 Tbca Tor1aip1 Srsf5 Rbpms2 Akap17a Eif3a Rps8 Rpl6 Polr2i
Orm1 Nap1l1 Slpi Spp1 Psma4 Pla1a Mob1a LOC679725 Nkg7 Vsir Cops4 Lgalsl Ppp1cc Tnpo3 Cmpk1 Ggh Mier1 Maf1 Etf1 Msrb1 Rpl39 Arpc1a P2rx1 Cndp1 Abcf1
Minpp1 Tuba1b Xpo7 Pmvk Mcpt1 Col10a1 Ttyh3 Cr1l Gtf2b Alas2 Gda Plac8 Tnfsf12 Ap2m1 Actl6a Fndc3a Abcb6 Clk4 Nsa2 Tmpo Srd5a3 Arhgef3 Igfbp5 Marcks Pdlim1
Flna Gata1 Ubl4a Kntc1 Mta2 Cdc5l Dennd5a Stk10 Kcnn4 Ctla2a Lrrfip2 Erp29 Dnlz Selenop Arhgap11a Vwf Itm2c Cfap141 Lsm14a Ostf1 Araf Dek Eif5b-ps1 Ubqln1 Plod2
Col1a1 Rps20 Swi5 Bcas2 Hal Gnb1 Rexo2 Gpc1 Npy Nsun2 Sike1 Dhrs1 Rgr Lat Slc66a2 Mat2b Hipk1 Git2 Habp4 F5 Rapsn Tmem14c Ap1s2 Fermt3 Rhoc
Lig4 Fbxo7 Nup153 B3GNT1 Pts Numb Ddx1 Banf1 Cdc45 Phb2 LOC366772 Bud23 Asns Src Tfrc Gusb Tnc Adora1 Dusp2 Ptp4a3 Puf60 Gtpbp2 Nup88
